Gene set: EPN2
Organism: Homo sapiens
Source: Harmonizome dataset LINCS L1000 CMAP CRISPR Knockout Consensus Signatures
Set type: gene perturbation
Association: gene-gene associations by differential expression of gene A following perturbation of gene B
Measurement: gene expression by L1000 assay
epsin 2. This gene encodes a protein which interacts with clathrin and adaptor-related protein complex 2, alpha 1 subunit. The protein is found in a brain-derived clathrin-coated vesicle fraction and localizes to the peri-Golgi region and the cell periphery. The protein is thought to be involved in clathrin-mediated endocytosis. Alternate splicing of this gene results in multiple transcript variants encoding different isoforms. [provided by RefSeq, Jul 2008] (NCBI Entrez Gene Database, 22905)
Link: https://ncbi.nlm.nih.gov/gene/22905

Increased expression (250):
G0S2, RPS4Y1, NVL, ANXA3, LAMB3, DEGS1, TUBA4A, LAMP5, AMDHD2, COMP, TFRC, PIEZO1, TSPAN8, MAP7, H2AZ2, GPX3, CDA, EXT1, TGFBI, RFTN1, MECOM, TUBB6, KRT7, SLC20A1, NEFH,
KDM5D, LOX, SORL1, PNN, NOTCH1, CDV3, SLC39A8, REEP1, ERBB3, L1CAM, STK10, RPS6KA1, CENPE, HSPB1, PLXNC1, GNAS, TNS3, OSBPL3, COL16A1, HOXB6, DDX42, RARRES2, LIMCH1, HLA-C, EIF3B,
HSPA1A, NUAK1, COL18A1, CEBPA, SLC1A1, LAMB1, CNPY3, TMPRSS4, INHBA, IGF2R, PYGL, NXN, GPC3, MYO10, KLHL21, TNIP1, PFKP, UCP2, SLC25A6, FLNA, NHS, COL7A1, IPO13, IRAK1, EIF1AY,
HSPG2, NELL2, COL10A1, SLC38A1, MYBL2, MSX1, CADM1, ACOT9, ALDH2, SYNPO, NAV2, LGR5, LARP1, CELSR1, HNRNPH3, EIF4G1, ADIPOR2, FUS, MVP, BAX, CST6, SKIC2, ACSL1, HNRNPM, HEATR1,
EEF1A2, PLAAT3, TACC3, TPD52L2, WDR26, CRISP3, RAB25, NINJ2, GABRE, PAX6, MFAP4, HPCAL1, AEBP1, ABHD4, VOPP1, SLC43A3, MGLL, RAPSN, CILP, NOP56, PRSS8, JPT2, PER3, GAL, CTSV,
LOXL1, NPEPL1, UBN1, BAG1, HLA-B, ACKR3, AURKB, FOSL1, SERPINB8, CTSZ, TGFB1, DKC1, FOXD1, MBOAT7, DNAJA3, STUB1, KLF6, CLTB, MGAT4B, TBC1D16, F2R, PALLD, GP1BB, NCOR2, CXCL14,
AP5Z1, ACTN4, RHOD, ANOS1, MTARC1, ASPH, QDPR, DCLK1, PRSS21, SDC2, GAA, HYI, DRAM1, PIEZO2, SEC61A1, KCNAB2, ETS2, LRFN4, GALNT2, LRRC15, HTRA1, SERPINA1, RET, DHCR24, ARNT2,
CCP110, CTSH, IFRD2, CD55, C4BPB, RXRA, CD36, ACTN1, WWC3, CDR2L, SLC39A14, ANP32B, CREG1, SCAF11, OLFM1, LIPG, DKFZP586I1420, ADIPOQ, FST, INSM1, ESYT1, MAN2A1, AXL, SEMA3B, CST1,
POLR2D, TP53I3, AOC3, CHFR, PVR, MID1IP1, PRR13, SDC1, GJA1, ARL6IP4, ERAP2, ELN, OPN3, BTG2, PSMD2, HLA-DQB2, WLS, COL4A2, FSTL3, SV2B, TUBA3D, HOXC6, GARS1, TJP2, PLEC,
PGGHG, NUP62, EXOSC7, SMAD7, HSPA5, CSK, FCN1, RRAD, PRKCSH, HS2ST1, SEMA3F, H2BC5, CDH1, PXN, SOCS2, BASP1, PGAM1, MAD1L1, DAPK1, IGF2BP3, GALNT3, SLC29A1, F11R, DDX3Y, HLA-F

Decreased expression (249):
XIC MAGEA3 HPGD TRIB2 RNASE1 TUBB2A POSTN FABP7 ANXA1 A2M PHLDA1 CD9 ALDH1A2 GAPDH SLC4A4 TMEM14A KRT13 CXCR4 RARRES1 KRT15 ABCG2 NTS CHP1 MSMB GABRP
MT1X AQP1 ACP5 IGFBP2 S100P KCNJ16 FXYD3 NDRG2 LPXN GPX2 CDH2 SPRR3 TARP PDE4B PTN FIS1 ALDH1A1 DPYD GLUD1 EMP1 MRPL40 STEAP1 NES TST CFD
SCRG1 CPA3 ALCAM C1orf54 TSPAN7 KRT19 CD38 F3 SCN3A CD58 SYNM HOXA5 MAGEA12 GLUD2 MAMLD1 MT1E BAG2 ID4 TXNDC9 COMMD8 GRIA2 PADI2 SKIC8 MMP7 APOD
IKBKE BBOX1 BIK KAT2B CLCA4 GABARAPL2 KRAS FCGBP APOC1 ADAM10 APOBEC3G EIF5A ABHD6 COG7 ARHGAP15 MKNK1 KLRB1 COX5B DLK1 WT1 EPN2 GYPC GLIPR1 STX8 ADIRF
KRT5 CRABP1 LMOD1 NCAM1 KCNMB1 COX7B SPINK1 COPS7A UCHL1 IFT27 TRIM29 GPM6B VSIG4 ATP5MJ AKAP12 ROPN1B ETNK1 UFD1 COMT NLRP2 GPR183 KCNJ2 FAM3C SKP1 PTPRD
SERPINA3 ANPEP SNX10 SULF1 MMP12 ZBTB10 OAT CHN1 CNN3 MUC16 TGIF1 CREM NXT2 MS4A4A RCAN1 MCTP1 GZMA PDGFD CSRP3 TFAP2C CD48 DCXR RGCC EXTL2 AZF1
SLIT1 DKK1 SEMA4C NDUFA6 SPRED2 MXI1 DARS1 CD200 ECHDC2 DPP6 IRF2 SRC FYB1 SGPP1 TMEM158 COL1A2 MXRA7 COG5 TFPI EAPP KRT81 BPIFA1 CXCL12 CAST RSL24D1
CCL5 HDHD5 NDUFB5 DUSP5 ZNF277 CNN1 CLPX DIRAS3 TIMM22 HSBP1 HMGCS2 UQCR11 PLAT PDK4 RMDN1 COX7A2 DIPK1A CYB561 HIC2 CHMP2B NR4A3 CLDN10 AKR1B10 GASK1B ZNF395
SMARCD3 RPRD1A PENK RAB11A SMAGP TANK PRKAR2B CXCL6 TNFAIP3 FGB ISG20 ABCB1 NUSAP1 CLIP3 GLB1L2 BACH2 CD69 NEK4 NAMPT NCAN SCAND1 HIPK3 PDLIM5 OXTR NOVA1
ENTPD1 TM6SF1 TCEAL1 FCGR2B GSTZ1 AREG IFT52 PCP4 ATP8B4 PRKCA CYB5R4 ALOX5AP TMEM100 DAXX IFIT2 CETN2 LINC00339 PRR5 DEFB1 FKBP1B RYR3 PFDN4 SLA CLCA1
